CRCGN010_HEPG2_24H:J10
Homo sapiens, Harmonizome dataset Carcinogenome Chemical Perturbation Carcinogenicity Signatures

4-(1-methyl-2-oxohydrazino)-1-(3-pyridinyl)-1-butanone 2.51 um perturbation at 24 h in HEPG2 (Carcinogenome)

Set type: small molecule perturbation
Association: gene-small molecule perturbation associations by differential expression of gene following small molecule perturbation
Measurement: gene expression by L1000 assay

Increased expression (40):
- PPARG (peroxisome proliferator activated receptor gamma)
- MAP7 (microtubule associated protein 7)
- TIAM1 (TIAM Rac1 associated GEF 1)
- PPP1R13B (protein phosphatase 1 regulatory subunit 13B)
- CSK (C-terminal Src kinase)
- MAMLD1 (mastermind like domain containing 1)
- JADE2 (jade family PHD finger 2)
- RFNG (RFNG O-fucosylpeptide 3-beta-N-acetylglucosaminyltransferase)
- CXCL2 (C-X-C motif chemokine ligand 2)
- MOK (MOK protein kinase)
- DENND2D (DENN domain containing 2D)
- ATP11B (ATPase phospholipid transporting 11B (putative))
- PRR15L (proline rich 15 like)
- NR3C1 (nuclear receptor subfamily 3 group C member 1)
- IDE (insulin degrading enzyme)
- NOTCH1 (notch receptor 1)
- BZW2 (basic leucine zipper and W2 domains 2)
- HERC6 (HECT and RLD domain containing E3 ubiquitin protein ligase family member 6)
- CASP2 (caspase 2)
- KCNK5 (potassium two pore domain channel subfamily K member 5)
- NUCB2 (nucleobindin 2)
- SRC (SRC proto-oncogene, non-receptor tyrosine kinase)
- SH3D19 (SH3 domain containing 19)
- NOL3 (nucleolar protein 3)
- EVL (Enah/Vasp-like)
- RMND1 (required for meiotic nuclear division 1 homolog)
- NUP133 (nucleoporin 133)
- BTK (Bruton tyrosine kinase)
- ADAM10 (ADAM metallopeptidase domain 10)
- PPP3R1 (protein phosphatase 3 regulatory subunit B, alpha)
- HAT1 (histone acetyltransferase 1)
- SLC27A2 (solute carrier family 27 member 2)
- PLSCR3 (phospholipid scramblase 3)
- USH1C (USH1 protein network component harmonin)
- PEX26 (peroxisomal biogenesis factor 26)
- PMF1-BGLAP (PMF1-BGLAP readthrough)
- LASP1 (LIM and SH3 protein 1)
- FST (follistatin)
- POP5 (POP5 ribonuclease P/MRP subunit)
- RBBP5 (RB binding protein 5, histone lysine methyltransferase complex subunit)

Decreased expression (78):
LDHD, TLR4, GNAS, VAT1, CDC25B, IDH1, DERA, THAP11, CCNB2, GOLT1B, IARS2, RNF167, DCK, DSG2, BLCAP, CASP7, CAB39, DNAJA3, CCNB1, AAMP, HYOU1, PPFIA2, SESN1, CALM3, FOXI1,
FAM3C, NVL, GREM1, HRH2, RLBP1, ADIPOR2, NEUROD4, CCT8L2, GNA11, SPANXA1, RNF40, PRRX1, E2F4, TSPAN7, ZNF557, INKA2, PPM1G, GPR137, KERA, FUZ, SLIT2, RBM15B, ADRA2B, MOXD1, MLF2,
ATP6V1D, ELAVL4, CCDC169-SOHLH2, ACKR5, NEUROD6, CYP11B1, PRKG1, PCDHGA9, CAPN10, HCN4, GPR50, E2F1, SEMA3D, FIS1, GLI3, HTR2B, LINC02854, YBX2, MAGEA4, TP53I11, CHRNA6, GABARAP, RIC3, ADAM2, PLD2,
NDST4, SPANXB1, ISL1
